Organism: Homo sapiens
Source: Harmonizome dataset LINCS L1000 CMAP CRISPR Knockout Consensus Signatures
Set type: gene perturbation
Association: gene-gene associations by differential expression of gene A following perturbation of gene B
Measurement: gene expression by L1000 assay

Increased expression (250):
RPS4Y1, RGCC, FABP7, EIF1AY, KRT13, CA2, KDM5D, PDE4B, FBXO11, ANXA1, FABP5, EIF5, PTPRZ1, NEBL, ANOS1, SET, SPRR3, DDX3Y, ASCL1, CRABP2, ALDH5A1, SHCBP1, GPM6B, PMP2, MPO,
CXCL8, SLC2A5, GAP43, HSPD1, CHAC1, ATG5, HACD3, BCAT1, NETO2, OXTR, AK4, SERPINB4, LMAN1, SKA1, EXOC5, CCNA2, BEX3, NPM1, ORC1, S100A7, TFRC, KCNJ15, CCT2, PLP1, CEMIP,
BMP7, KIF23, BAALC, KIF20A, KIF18A, MRPL36, SLC4A4, PHLDA1, MMP10, PCSK1, PRKD3, GDI2, MT3, CANX, EDN3, LCP1, HS2ST1, KCNJ16, SPC25, RPRD1A, HSPA5, NUDT21, MSMO1, CHEK1, NTRK2,
BTG3, BBOX1, LAMP3, EGR2, CDCA3, SLC22A4, MS4A3, PNMA2, CLCA4, PRPF4, TOX, ANXA3, SERPINB3, LINC00623, OIP5, IFRD2, SLC5A6, CXCL12, PTHLH, TFDP1, CXADR, ACAT2, FABP4, USP9Y, CRABP1,
HBEGF, MTHFD1, DONSON, LY6D, RFC2, TREM1, PHLPP1, RAB11FIP1, DSG3, NDC1, DMAC2L, CNTN1, KRT15, PLPBP, MED6, ME2, RMND1, MT1M, RSL1D1, NOLC1, ARNT2, EMP2, CDK14, GPHN, SLC39A8,
CD59, YEATS4, FCN3, MRPL39, EIF2S1, AQP4, MREG, KLHL7, BEX1, COMMD10, ELANE, SLC38A2, DTNA, NMD3, HEY1, CD1B, DPYS, SALL1, SLC35G2, PITX3, VPS26C, GNA13, SH3GL2, PLK1, TRIP13,
MT1HL1, ADAT1, HSP90AA1, NIP7, SPINK5, TARBP1, MKI67, ABLIM1, RAD51AP1, CENPQ, EDNRB, DAXX, DAZAP2, HILPDA, HAUS6, MNAT1, SCGB1A1, TAF9B, MCL1, CCT5, MAL, SLC12A1, CCT4, PRIM2, GATD3,
KIF5C, KLF6, ELAVL4, PADI2, TAGLN2, BHMT, CDC6, ALCAM, MSH2, NCAPH, GYPC, CENPN, RAD51, POLE3, PSAT1, PAPSS2, ARL6IP1, ASAP1, POSTN, MBOAT7, ID3, GLUL, MATR3, GEMIN2, CHI3L1,
TDP1, CAST, CAMTA1, SLC16A1, DSCC1, EIF3J, LGI1, YIPF5, COG7, CSPG5, MCM10, GINS3, SCEL, MOCS2, UQCRC2, SELENOT, HSPA13, AZIN1, SORL1, TTTY15, S100A8, TMEFF1, MYO1B, KRT5, ARHGAP11A,
BZW1, PALS1, OLFM1, PNO1, DHRS2, SMYD2, RAN, MBOAT2, CAPRIN1, IARS1, GINS2, TMEM100, POT1, SYT17, MXI1, GTPBP8, DIRAS3, WDR76, POU4F1, B4GALT6, RAD54B, GPM6A, ATAD2, GRIA1, HAUS4

Decreased expression (248):
XIC, GNA11, TOX3, NEAT1, PDZRN3, PLAAT3, BST2, CFB, APOD, SPON2, MAF, AKR1C3, LCN2, SERPINF1, STK26, FIS1, PMP22, SRC, TPSAB1, RNASE1, IFI6, CTSK, LTBP2, NID2, MDK,
HSPB1, IFITM1, AGR2, DCN, EFNB2, SIDT2, IFI27, OSR2, PLAAT4, OLFM4, PLBD1, CTSH, P4HTM, CRISPLD2, CXCL10, PLD3, COMP, PLXNC1, AKAP8L, TAX1BP3, COL14A1, AKR1C1, SLC44A4, CHN2, MX1,
EMP3, GPNMB, HOXC6, FBLN1, IGFBP6, PDGFRL, TYMP, ALDH2, NPY, PGGHG, PARP12, SKIC2, TRPM4, IFI44L, CCL19, ELK3, CLU, SMTN, XAF1, LOXL1, PRKCZ, DACH1, RRS1, AKR1C2, MGP,
RAPSN, LMNA, AZGP1, CEBPA, C2, CXCL11, IFI30, REC8, FUCA1, MAGED1, LDOC1, PDGFRA, SCPEP1, MS4A6A, SVIL, TNFSF13, ELN, ALDH1A1, LDLRAD4, SOX9, BIK, PTGIS, FBLN2, JCHAIN, H1-2,
DAPK1, PTP4A3, EML3, PLCB3, ADAMTS1, ANPEP, LGR5, SEMA3C, PLXNB2, AMIGO2, REG1A, NSMF, REG3A, MXD4, ACP5, ZZEF1, IFI35, IGFBP5, PMEPA1, BIN1, MX2, QPRT, PNKP, SMC1A, SIGLEC1,
COL16A1, PLEC, NUPR1, S100A4, RSAD2, RHOD, FCER1G, NKX3-1, TMC5, SERPINB6, PLAT, PLA2G2A, TSPAN8, SH3GLB2, BRD4, GMPR, HOXB2, KRAS, LSR, SLC46A3, ISG15, ANXA5, SLC7A8, TSPAN15, CPB1,
DPM3, LAMA5, WASL, SYNE1, SFRP4, CASP10, BMI1, SSBP2, LEF1, CCNG2, PEPD, LAMB2, MCOLN1, MANSC1, RESF1, ANXA4, FGL2, SYNE3, RAMP1, LAMC1, TST, ISLR, MS4A4A, KIAA0930, JAM3,
OAS1, SMAD7, POLR1D, MAGEB2, MGST2, LGALS2, CLGN, F13A1, KANK2, GALNT2, JUND, SUN1, ABL1, FCGR2B, MZB1, TM7SF2, NINJ2, RNF19B, PBXIP1, PLTP, DEGS1, ANKRD10, COL6A2, RIN2, ST6GAL1,
CILP, PRR5, PLA2G7, PERP, REX1BD, KMT5B, RAI2, RABAC1, GPX1, C1R, ITGB4, MYO1D, ABCB6, HOOK2, CLEC3B, VPS37C, CXCL9, PHLDB1, CPVL, GAS6, TGFBI, LAMA2, OAS3, LGALS3BP, IFITM2,
MICAL1, KIF13B, ITPR3, IGF2R, ABCC10, FAM50A, PIP5K1C, MAPKBP1, AFF1, NOTCH1, HIP1R, RCAN2, PHLDA2, COL6A3, CD9, LSM7, PDLIM4, ITGAV, SFN, LSM5, ADIRF, NAV3, G0S2

Set: E2F7
E2F transcription factor 7. E2F transcription factors, such as E2F7, play an essential role in the regulation of cell cycle progression (Di Stefano et al., 2003 [PubMed 14633988]).[supplied by OMIM, May 2008] (NCBI Entrez Gene Database, 144455)
Link: https://ncbi.nlm.nih.gov/gene/144455
